Organism: Mus musculus
Source: Enrichr library HDSigDB Mouse 2021
Set type: gene signatures collected for Huntington's disease research
Resource: https://www.hdinhd.org/

Genes (1443):
Il17re, Lgi1, Agpat5, Cert1, Omd, Rps6ka2, Vsig8, Lpcat2, Zfas1, Pkp1, Il17rb, Acap1, Drd1, Yipf2, Krt18, Kirrel2, Tspear, Ptn, Bace2, Ch25h, Fbxl16, Rundc3b, Chgb, Efr3b, Il20rb,
Adam32, Adgrg6, Tmc4, Hsf2bp, Runx1t1, Dach1, Lmcd1, Drc4, Pcdha3, Gas6, Map1lc3b, Grin2a, Iqcn, Myl2, Cited2, Nefm, Hoxc4, Frmpd4, Rassf7, Pcdhga12, Tvp23a, Lin7a, Cdh24, Jph2, Ybx2,
Mmrn2, Dnase1l2, Lypd6, Arhgef37, Mmp9, Des, Ehd4, Slc18a1, Grb10, Mlh3, Cldn6, Gna14, Celf4, Aldoc, Fzd4, Ocln, Disp2, Wt1, Sall3, Syt13, Hpcal4, Lgmn, Xrcc2, Rasgrf2, Serpinb9h,
Rbm44, Klf14, Fut4, Atp2a1, Rrad, Arl14epl, Galnt3, Itsn1, Hoxb6, Lratd1, Tmem143, Lbh, Ccin, Pou2f3, Gpc5, Ltb4r2, Atp8b3, Egfl6, Myo3a, Itgam, Mov10l1, Nucb2, Txnip, Casp8ap2, Fzd6,
Macrod1, Emx1, Smpdl3b, Hspb6, Ccz1, Atp10a, Hbegf, Grin2b, Krt83, Fbxw4, Mast1, Vstm5, Arhgef9, Ipo9, Nceh1, Ptch1, Epyc, Mdga2, Npb, Tpm1, Dcaf12l2, Spata6, Agmo, Gab1, Il13ra1,
Enc1, Sncg, Fmnl1, Mettl26, Fgfr4, Pde11a, Myl10, Sugct, Pkp2, Ark2c, Prickle2, Whamm, Sult1e1, Dll1, Rph3al, Pxdn, Tesl2, Rapgef3, Capsl, Kcnj15, Apba2, Ppfia2, Fjx1, Ccn5, Mgst2,
Iqank1, Chsy3, Pcsk1n, Adap2, Lgals8, Acp6, Ciita, Cerkl, Dmgdh, Pcdhb17, Mmp19, Kcna6, Rbmx, Tpd52l1, Lcp1, Gbp11, Sohlh2, Dpf3, Six6, Nipal2, Ccp110, Srcin1, Cep162, Hdc, Fam162a,
Fmo3, Lactb, Ubqln2, Piezo2, Mctp2, Klhl31, Pctp, Ccpg1, Prss22, Spry4, Aass, Il12rb1, Dock9, Col8a1, Mylk2, Tlr5, Slc12a7, Syndig1, Tax1bp3, Gpr18, Sh2d4a, Wee1, Eif4ebp1, Ctsw, Tssk4,
Tyw1, Npc2, Atp9a, Hivep3, Prg4, Eras, Grap, Vegfc, Mcc, Tll1, Faim, Sorcs3, Actg2, Ndst1, Jchain, Pcdhb15, Sema5a, Pced1b, Pcsk1, Filip1, Slc6a16, Hccs, Pja1, Brsk2, Nr3c2,
Aga, Ttc32, Casp4, Tmem106a, Slc60a1, Spag1, Slx1b, Ppme1, Cbln3, Reps2, Snn, Chml, Npy1r, Baz2b, Pygm, Lmo2, Vwde, Fahd2a, Fsd1l, Myo18b, Peli2, Nlrx1, Gpx8, Akap9, Mtcl1,
Asap1, Pde4a, Bbof1, Unc5d, Ptprr, Mmp3, Ndufb11b, Trim66, Mmp28, Hspb7, Slc4a4, Klf10, Ankrd65, Rhd, Caly, Pde6c, Rffl, Sp6, Olah, Krt86, Lgr5, Pcdh15, Tnrc6a, Prtg, Itgb6,
Mthfd2, Lcp2, Ndst3, Hmx2, Cdh3, Arnt2, Cst7, Kif1b, Plppr4, Lama3, Rbck1, Islr, Limd1, Lamp3, Igsf9b, Dysf, Maged1, Depp1, Acvr1c, Cdc42ep4, Slc29a1, L1td1, Tpk1, Gprin2, Plau,
Slc16a5, Msr1, Cpxm2, Sema3f, Syne2, Gdf6, Adamts10, Atp1a4, Psca, Kank4, Spata13, Vstm2l, Tnni3, Ajap1, Chrd, Cspg4, Elfn2, Itgb2l, Exph5, Pacsin3, Tbx10, Cav2, Cracr2b, Pyroxd2, Dok6,
Spryd3, Frk, Dct, Cd9, Phlda1, Csf1r, Pter, Fryl, C1qtnf3, Myl9, Samd11, Shtn1, Hsd17b6, En1, Ephx2, Doc2b, Slitrk1, Glis3, Apln, Ahcyl2, Atoh8, Ltb, Otog, Fam184b, Bahcc1,
Cpvl, Xirp1, Nek6, Tiam1, Tspan11, Myrf, Pinlyp, Bmp6, Il27ra, Spire1, Clic5, Isl1, Ripply3, Usp6nl, Emb, Cilp, Lrrn3, Pik3ap1, Gpr85, Rassf5, Phf21b, Tnfrsf10b, Cyfip2, Rnf135, Selenov,
Lancl3, Esrp1, Nos2, Map3k7cl, Gfra1, Dcbld1, Il2rb, Nek7, Fam161a, Lrmda, Adra2a, Draxin, Prr15, Fmnl2, Hoxa6, Ece2, Asns, Kctd11, Unc5c, C8g, Tmem220, Dusp14, Fbxl8, Syt10, Pbdc1,
Prickle3, Cntf, Lhx9, Cmtm8, Ptprb, Med14, Tiam2, Hapln4, Zc3h12b, Rnf125, Ankle1, Ets2, Gopc, Fhod3, Pgk1, Sh2d2a, Pdgfc, Socs6, Tacr2, Rbks, Ang6, Meis3, Gm773, Pdzd2, Susd3,
Amz1, Trpc4, Auts2, Spink1, Gpr132, Tm6sf1, Perp, B3galt2, Fam78a, Gpsm3, Mfap2, Nudt18, Axin2, Cmpk2, Coro2a, Tmem233, Rarres1, Zfhx4, Epha3, Plce1, Map3k1, Iah1, Nnmt, Ptprg, Nr4a3,
Sfrp5, Matn4, Txnrd2, Fndc1, Rerg, Cfap300, Slf1, Dhrs3, Atp13a5, P2rx5, Phf11c, Dqx1, Foxd4, Ablim1, Carmil1, Cyp26a1, Ninj2, Hoxa3, Scn2b, Lysmd2, Hells, Hapln1, Col25a1, Spryd7, Glp2r,
Apc, Cd44, Bicd1, Gem, Myl7, Hephl1, Tnik, Pde2a, S100a14, Zfand1, Galnt6, Lzts1, Zfp57, Ccn1, Synm, Qpct, Arhgef16, Paqr5, Ahrr, Zdhhc11, Ptgdr2, Kmt2c, Fabp6, H2bc18, Srgap1,
Yif1a, Lrrc19, Inka2, Pcsk5, Cabyr, Mid1ip1, Tmem144, Chst5, Iglon5, Nans, Tgfbi, F8, Gse1, Smpdl3a, Klc3, Piwil4, Slc2a3, Colgalt1, Adprh, Plxna4, Slc1a1, Pgbd5, Chchd2, Mark1, Dleu7,
Csf1, Fsip2, Dnajc15, Wnk4, Rtn1, Kif6, Rasgrp3, Dmrta2, Edil3, Cadps, Herpud1, Lrrc56, Pkdcc, Vwc2, Adcy8, Wdr17, Enpp4, Ntrk2, Podxl2, Syk, Slc25a21, Fkbp7, Ccl2, Ism2, Hyls1,
Ppp4r4, Dpp4, Coro2b, Kiz, Msmp, Xdh, Apoc1, Lamc3, Dnajc12, Slc30a2, Pdzd4, Hdac9, Cdc50b, Bean1, Pgm1, Flnc, Ifitm10, Ncoa2, Col5a2, Cbfa2t3, Ptprh, Mif, P4ha3, Hoxa5, Mamld1,
Cdkn1c, Zfp2, Mfap4, Pclo, Myo5c, Itk, Cpxm1, Alg10, Cd82, Tnip3, Pknox2, Pde10a, Ropn1, Prrg4, Mtcl3, Bex3, Sacs, Cebpzos, Fbxw10, Slc43a3, Eomes, Dapk2, Mtmr4, Hax1, Ppp1r13l,
Rprm, Gjb2, Cd72, Stard9, S100a5, Dnah9, Lrrtm4, Glis2, Dst, Lama2, Ccdc110, Rab15, Kcnip1, Ubxn10, Otogl, Ppic, Pwwp3b, Dync2h1, Rbfox1, Angpt2, Neto1, Pappa2, Smad9, Abhd14b, Cyp26b1,
Sh3gl3, Arhgef5, Sptbn5, Tyrp1, Kif26a, Bche, Krt81, Zkscan7, Rxfp1, Psd3, Hmx3, Crtac1, Dync1i1, Col6a6, Slf2, Cldn16, Sfxn5, Padi1, Cpeb2, Tuft1, Alcam, Nsun5, Pmaip1, Clic3, Nfib,
Snx16, Dmtn, Stag3, Rtl3, Kcna3, Ano5, Degs2, Rgr, Fem1c, Mei1, Dcdc2b, Rap1gap2, Zgrf1, Lmod1, Bst1, Accs, Cntn5, Tceal8, Caprin2, Arid3c, Camkk1, Mtarc1, Plp2, Krt7, Prdm1,
Afap1l2, Ly6g5c, Hoxc8, Sh3bp5, Nkx6-1, Nipal4, Mybl1, Lrrcc1, Rlbp1, Tbc1d2, Nxph3, Dlx5, Kcns1, Rev3l, Il1rap, Ntng1, Ccdc88c, Gabrb2, Pcdhb1, Sec61g, Tns1, Arc, Slc22a15, Hoxc5, Hvcn1,
Apol6, Ntn5, Slc6a9, Rab37, Pitpnc1, Egfr, Itga4, Atp13a2, Edar, Csf2ra, Hrh2, Anxa8, Rnasel, Plppr3, Me1, Phgdh, Arl4a, Grm1, Sirt4, Loxl4, Fkbp5, Hsdl2, Hunk, Espn, Prss35,
Oas3, Brca1, Ros1, Senp7, Eps8l2, Gdap1, Neto2, Flrt2, Rgs16, Slc19a3, Pald1, Dmkn, Rps6ka6, Klrd1, Parp11, Ttc9, Nek10, Hpse, Nkx2-1, Susd4, Cnih2, Hspa1l, Slc5a10, Prex2, Parm1,
Timp3, Asic1, Mmp10, Cyp2s1, Kcne4, Slco2a1, Zik1, Arf4, Serpinh1, Peg10, Dgkk, Sema7a, Zswim4, Boc, Palmd, Spmip1, Gstt2, Col5a1, Krt4, Sipa1l2, Syn3, Mir22hg, Dock4, Phka2, Tmc7,
Ddx25, Tpd52, Sema6a, Otud3, Gas5, Gjb6, Podnl1, Wnk3, Gdf9, Plekhn1, Fntb, Atp8a2, Tnfrsf8, Apba1, Eif5a, Dmbt1, Plekhg1, Mapk15, Tesmin, Mtln, Adora2b, Frmd3, Crybb1, Itgb5, Tnf,
Calca, Gemin7, Cenpf, Rimbp3, Atp11a, Tmed9, Jazf1, Nxf3, Mmp24, Dsc1, Ptgds, Timp4, Cacna2d1, Cd99l2, Kcna2, Slc7a5, Slc25a29, Tmprss2, Jak3, Clcn2, Tec, Gabra3, Dcaf12l1, Chst15, Pcdh11x,
Prom1, Adam23, Evi2a, Pak6, Mboat1, Fam43a, Erp27, Tnfsf18, Jmjd6, Kat2b, Pcdhb4, Sh3tc2, Gpc2, Pcdha7, Gadd45b, Hspa2, Lgr6, Aff2, Tie1, Ntn3, Rusc2, Shroom4, Spmap2l, Tpst2, Ttll6,
Shisa2, Lpar5, Maf, Cavin4, Nkain2, Nbdy, Cntnap3, P4ha2, Cntnap2, Slc16a7, Sema4a, Ldb2, Pcdh8, Cth, Pycr1, Pcsk9, Sik1, Slc4a11, Cpne5, Pcdha5, Adamts8, Lmf1, Ptpn22, Efhb, Gng11,
Lratd2, Reps1, Nrk, Bhlhe22, Mdga1, Tacr1, Pcdhga6, Ftx, Gata2, Gapdhrt2, Ksr1, Kif16b, Trim43c, Nptxr, Birc7, Rgs9, Mgst1, Rcan1, Comt, Gria4, Amigo2, Hck, Gprin3, Kif26b, Slc7a7,
Rnf19a, Lsr, Ubash3b, Itpr3, Garnl3, Xk, Rasgef1a, Ect2l, Fras1, Timeless, Myof, Nipal1, Clec18a, Slc16a3, Tmem267, Dusp4, Cpt1a, Lama1, Mfap5, Kiss1, Abhd4, Fgfr1, Eps8, Ecscr, Lingo2,
Grb14, Il7r, Calhm6, Cyp11a1, Prkch, Gjc2, Ank1, Arfgef3, Col11a1, Dennd1c, Saa2, Cldn1, Extl1, Bmp4, Tmem47, Lef1, Foxd1, Gsap, Fam124a, Rem1, Olfm2, Spc24, G0s2, Fbxl22, Insc,
Prdx4, Ulbp1, Stc2, Synj1, Ramp3, Krt8, Itga11, Cnksr3, Ndufaf2, Sorl1, Ctnnal1, Scn11a, Hes2, Ccdc136, Proca1, Plxdc2, Saxo4, Zbtb20, Ildr2, Pck2, Il17rd, Myl12b, Plek2, Fbxo15, Efnb2,
Scn7a, Ccl11, Slc3a2, Fabp4, Rfpl4b, Tm4sf1, Spag4, Xbp1, Cacna1i, Syt6, Nr5a2, Anxa2, Pthlh, Paxbp1, Pou2f2, Tlx2, Cd37, Mydgf, Cyth4, Tcea3, Adamts19, Atp2b3, H2aj, Aspa, Epb41l4a,
Kcnh1, Trim71, Col4a4, Lpar2, Ubd, Kcnj2, S1pr5, Cdh10, Jdp2, Gpr20, Mars1, Enpp5, Homer2, Satb2, Tmem37, Lnx1, Itih3, Adrb2, Nav2, Srgap2, Babam2, Asprv1, Vwf, Ksr2, Evi2,
Prrg1, Ftsj1, Lims2, Six1, Tceal9, Slc15a5, Gsta13, Akap12, Cobl, Cep126, Rbm20, Ermn, Cd274, Pomk, Arg2, Wnt8b, Susd2, Snhg5, Stac, Ptpn3, Nos3, Lrrc24, Dennd5b, Atp1b4, Ccdc80,
Lhfpl1, Gpr61, Tox, Hic1, Syt15, Kcnj5, Ccdc30, Bend4, Fbn2, Lamc2, Abca1, Mok, Fut9, Usp25, Rgs20, Avil, Spns3, Parvg, Ldlr, Inhbe, Chmp4c, Dapk1, Trpm2, Prickle1, Sptlc3,
Ptk7, Map3k8, Rapgef5, Cntn4, Agap2, Clec3b, Rbmxl1, Nt5dc1, Nrbf2, Epcam, Best1, Thrb, Col17a1, Aldh1b1, Gja5, Cps1, Ankdd1b, Snap25, Ica1, Cpa4, Casq1, Igfbp3, Nkx3-1, Spint2, Htr1d,
Hoxa4, Meox1, Psat1, Kctd14, Ccdc121rt2, Irx1, Pcdhb16, Fndc11, Alox5ap, Shc2, Sema6c, Ddit4, Pcdha6, Per3, Nanos1, Htra3, Lifr, Ak4, Rims1, Lipt2, Mest, Rbms3, Nrcam, Dnmbp, Skap2,
Ccl5, Scx, Col4a1, Sack1b, Trpc5, Myom3, Matn3, Eef2kmt, Map1b, Gbp7, Pidd1, Kazn, Tnr, B3gnt5, Icam1, Ncf2, Gstm2, Cpn2, Radil, Rgs17, Stard8, Slco4c1, Plcd3, Fzd7, Cysrt1,
Castor2, Fbxo39, Gins1, Wdfy2, Galnt18, Pudp, Cntn1, Tacstd2, Ccdc163, Hydin, B3galt5, Caskin1, Btc, Unc5b, Chrna5, Txlnb, Krt5, Deptor, Golga7b, Shisal1, Nmral1, Rad52, Pkib, Dsg2, Hotairm1,
P3h1, Rflna, Rad54b, Mmp14, Gpr68, Rskr, Adamts4, Ttpa, Plod2, Pcdh10, Actn2, Neurl3, Tmc3, Igfl3, Ogn, Asic2, Atad5, Mpp7, Trim6, Adamtsl4, Spon1, Fam131b, Rnf152, Nup62cl, Elfn1,
Pcdhb18, C1ql3, Sema3d, Esrp2, Fermt1, Galnt13, Tshz2, Slc9a7, Galc, Lhb, Csf2, Prelp, Rsph10b, Csrp1, Ass1, Amacr, Mef2c, Arhgap36, Gbp2b, Xylt2, Klf17, Smco4, Rac2, Nyap1, Kcnmb1,
Laptm5, Hspb8, Ankrd35, Rhbdf2, Tmem184a, Hoxa1, Rnf112, Dhfr, Spata46, Tenm2, Kcnd2, Pla2g4c, Nupr1, Oplah, Rhbdl1, Magi3, Lum, Prkcg, Il4i1, Synj2, Tnfsf12, Odad2, Foxs1, Plk5, Eno3,
Bricd5, Nlgn1, Tubb6, Kcnh5, Angptl7, Scarf1, Fam78b, Synpo2, Hhat, Muc4, Psd4, Myh11, Cd96, Nkx2-2, Amh, Chac1, Ndufa12, Kif5c, Spx, Sema4d, Dab1, Atp6ap2, P3h4, Pxylp1, Chpt1,
Slc13a5, Tnfsf9, Scn9a, Ell2, Arhgdib, Gpr87, Kntc1, Rhoj, Chn2, Fgf22, Hoxc6, Wnt10a, Npy4r, Arhgap12, Rbl1, St6gal2, Ptgr1, Tmeff1, Lhx2, Bach2, Plcg2, Hoxb9, Rgs18, Synpo, Gabra2,
B4galt1, Hacd4, Bhlhe40, Tspan8, Malt1, Shank2, Zdbf2, Clvs2, Trim36, Cdc42bpg, Tmem35b, Arhgef26, Glrb, Sack1h, Hoxa7, Tfpi2, Spire2, Cacna2d3, Lrp4, Abi3, Serpine2, Tpi1, Cracd, Cdkl4, Ankrd53,
Itih5, Polq, Chst2, Ndrg2, Card6, Vwa3b, Ppp1r3c, Fam110c, Wnt4, Efs, Tagln, Lrrc34, Ipcef1, Duox2, Plxnb3, Dbndd1, Trib2, Ntf3, Eml1, Tnfaip8l3, Gabbr2, Nckap5, Col4a2, Dgat2, Fam229a,
St8sia2, Slc22a23, Scart1, Prlr, Dtx2, Rmi2, Prrt2, Dact1, Klhl23, Lyst, Lhx1, Corin, Adtrp, Slc28a3, Vwa2, Myom1, Syt1, Zhx2, Rcan2, Nomo1, Arhgap21, Trank1, Aoah, Pdp1, Hcst,
Begain, Cntn6, Phip, Bex6, Rasgrp2, Scin, P2rx1, Sv2c, Ociad2, Csrp3, Sptb, St3gal5, Ccne2, Ldb3, Slc26a1, Plxnd1, Gsn, Bmp1, Smyd3, Insig1, Ap3b2, Syt14, Adcy1, Dsc2, Gask1b,
Ucp1, Egln3, Zpld1, Pde6a, Ldlrad3, Oscar, Xaf1, Spry2, Prkce, Prss33, Pcdha11, Ccdc88a, Ly75, Gykl1, Aldoa, Stx16, Adcy7, Cadps2, Anxa11, Treml2, Rhoh, Spink5, Col9a3, Maml3, Lfng,
Ppp1r13b, Cyp39a1, Arhgap30, Kcnd1, Gpr153, Brca2, Rnf168, Pmm2, Cds1, Kdr, Dclk1, Snhg15, Adam28, Dnmt3a, Scel, Ranbp2, Ankrd6, Hspa12a

Gene set: Genes Changed In HD Vs Normal APCs GSE105041
Study: GSE105041
